# valproic acid-5600

Organism: Homo sapiens
Source: Harmonizome dataset CMAP Signatures of Differentially Expressed Genes for Small Molecules
Set type: small molecule perturbation
Association: gene-small molecule associations by differential expression of gene following small molecule perturbation
Measurement: gene expression by microarray

Increased expression (99):
- ACVR1B (activin A receptor type 1B)
- ADAM17 (ADAM metallopeptidase domain 17)
- AKT2 (AKT serine/threonine kinase 2)
- APAF1 (apoptotic peptidase activating factor 1)
- ARMCX2 (armadillo repeat containing X-linked 2)
- ATAT1 (alpha tubulin acetyltransferase 1)
- ATP10B (ATPase phospholipid transporting 10B (putative))
- BBX (BBX high mobility group box domain containing)
- BCORL1 (BCL6 corepressor like 1)
- BEX4 (brain expressed X-linked 4)
- BLTP1 (bridge-like lipid transfer protein family member 1)
- BUB1 (BUB1 mitotic checkpoint serine/threonine kinase)
- CACNG1 (calcium voltage-gated channel auxiliary subunit gamma 1)
- CD36 (CD36 molecule (CD36 blood group))
- CD70 (CD70 molecule)
- CDK18 (cyclin dependent kinase 18)
- CDKN1C (cyclin dependent kinase inhibitor 1C)
- CFAP70 (cilia and flagella associated protein 70)
- CHST10 (carbohydrate sulfotransferase 10)
- CPQ (carboxypeptidase Q)
- CSPG5 (chondroitin sulfate proteoglycan 5)
- CTNS (cystinosin, lysosomal cystine transporter)
- CYLD (CYLD lysine 63 deubiquitinase)
- CYP2D6 (cytochrome P450 family 2 subfamily D member 6 (gene/pseudogene))
- DEF6 (DEF6 guanine nucleotide exchange factor)
- DGCR5 (DiGeorge syndrome critical region gene 5)
- DGCR8 (DGCR8 microprocessor complex subunit)
- DMXL2 (Dmx like 2)
- DPY19L1P1 (DPY19L1 pseudogene 1)
- DYRK1A (dual specificity tyrosine phosphorylation regulated kinase 1A)
- EFNB3 (ephrin B3)
- EVA1B (eva-1 homolog B)
- EXOC6B (exocyst complex component 6B)
- FADS3 (fatty acid desaturase 3)
- FAXDC2 (fatty acid hydroxylase domain containing 2)
- FBLN1 (fibulin 1)
- FCN2 (ficolin 2)
- FGD1 (FYVE, RhoGEF and PH domain containing 1)
- FKBP1B (FKBP prolyl isomerase 1B)
- FYN (FYN proto-oncogene, Src family tyrosine kinase)
- GABBR1 (gamma-aminobutyric acid type B receptor subunit 1)
- GFI1 (growth factor independent 1 transcriptional repressor)
- GGT1 (gamma-glutamyltransferase 1)
- GLRX (glutaredoxin)
- GRK5 (G protein-coupled receptor kinase 5)
- HDAC7 (histone deacetylase 7)
- HECW1 (HECT, C2 and WW domain containing E3 ubiquitin protein ligase 1)
- HLA-DQB1 (major histocompatibility complex, class II, DQ beta 1)
- IFIT1 (interferon induced protein with tetratricopeptide repeats 1)
- IGF1R (insulin like growth factor 1 receptor)
- ING2 (inhibitor of growth family member 2)
- KCNJ5 (potassium inwardly rectifying channel subfamily J member 5)
- KCNS3 (potassium voltage-gated channel modifier subfamily S member 3)
- KIAA0040 (KIAA0040)
- LAT2 (linker for activation of T cells family member 2)
- LIMCH1 (LIM and calponin homology domains 1)
- LINC03124 (long independently transcribed non-coding RNA 3124)
- MAPT (microtubule associated protein tau)
- MATCAP2 (microtubule associated tyrosine carboxypeptidase 2)
- MMP14 (matrix metallopeptidase 14)
- MTCL2 (microtubule crosslinking factor 2)
- MTSS1 (MTSS I-BAR domain containing 1)
- MYL4 (myosin light chain 4)
- NDRG2 (NDRG family member 2)
- NMNAT2 (nicotinamide nucleotide adenylyltransferase 2)
- NPAS2 (neuronal PAS domain protein 2)
- NR6A1 (nuclear receptor subfamily 6 group A member 1)
- ORAI2 (ORAI calcium release-activated calcium modulator 2)
- PIK3CD (phosphatidylinositol-4,5-bisphosphate 3-kinase catalytic subunit delta)
- PRKAA2 (protein kinase AMP-activated catalytic subunit alpha 2)
- RAB29 (RAB29, member RAS oncogene family)
- RAI2 (retinoic acid induced 2)
- RBFOX1 (RNA binding fox-1 homolog 1)
- RPGRIP1L (RPGRIP1 like)
- SALL2 (spalt like transcription factor 2)
- SC5D (sterol-C5-desaturase)
- SEMA4F (ssemaphorin 4F)
- SHFL (shiftless antiviral inhibitor of ribosomal frameshifting)
- SIX1 (SIX homeobox 1)
- SLC30A3 (solute carrier family 30 member 3)
- SRCAP (Snf2 related CREBBP activator protein)
- SYNE3 (spectrin repeat containing nuclear envelope family member 3)
- TADA3 (transcriptional adaptor 3)
- TBC1D2 (TBC1 domain family member 2)
- TBXA2R (thromboxane A2 receptor)
- TMC6 (transmembrane channel like 6)
- TMOD2 (tropomodulin 2)
- TNFAIP2 (TNF alpha induced protein 2)
- TNFRSF11B (TNF receptor superfamily member 11b)
- TNFRSF25 (TNF receptor superfamily member 25)
- TNIK (TRAF2 and NCK interacting kinase)
- TRIM2 (tripartite motif containing 2)
- TTC33 (tetratricopeptide repeat domain 33)
- USP29 (ubiquitin specific peptidase 29)
- VWA5A (von Willebrand factor A domain containing 5A)
- ZBTB18 (zinc finger and BTB domain containing 18)
- ZC3H7B (zinc finger CCCH-type containing 7B)
- ZNF37BP (zinc finger protein 37B, pseudogene)
- ZNF423 (zinc finger protein 423)

Decreased expression (99):
ADH7, ADIRF, APLP1, APOBEC1, B9D2, BRINP2, CABP2, CCRL2, CEP112, CFAP45, CLBA1, CLDN15, CNPY4, CXCR2, DENND5B, ECH1, ECHDC1, EMID1, EPB41L5, ERN1, ETNK2, FARP2, FGF6, FHIT, FKBP10,
GABRA2, GATA4, GEMIN8, GLRA1, GRPR, GSTM5, GSTP1, H2BC14, H3C11, HERC5, HOXA4, IFT54, ITGA3, ITIH2, KANSL1L, KIAA0319L, KRT15, KRT24, LRRC8E, LRRTM2, LY6D, MDM4, NTF3, OR12D2, OVGP1,
P3H4, PARP3, PCBP4, PCOTH, PDE6B, PLA2G3, PORCN, PPP1R9A, PPP2R2D, PRELID3A, PREX2, PRF1, PYCR3, RCBTB2, REM1, RPS14P3, RPS21, RPS4Y1, RSPH14, SAYSD1, SECTM1, SLC22A14, SLC7A9, SLCO2A1, SMARCD3,
SREBF1, SSTR4, STIM1, STK16, TAB1, TAF15, TARP, TAS2R10, TGFBR1, TMLHE, TRAIP, TWNK, UPK2, USP27X, VPS50, XYLT2, ZCWPW1, ZFHX4, ZNF408, ZNF506, ZNF551, ZNF747, ZNHIT2, ZXDB
